# BRD-A58767537_afatinib_HME1_24_h_0.04_um

Organism: Homo sapiens
Source: Harmonizome dataset LINCS L1000 CMAP Signatures of Differentially Expressed Genes for Small Molecules
Set type: small molecule perturbation
Association: gene-small molecule associations by differential expression of gene following small molecule perturbation
Measurement: gene expression by L1000 assay

Increased expression (103):
- DKK3 (dickkopf Wnt signaling pathway inhibitor 3)
- S100A7 (S100 calcium binding protein A7)
- COQ8A (coenzyme Q8A)
- KCNJ16 (potassium inwardly rectifying channel subfamily J member 16)
- PTGIS (prostaglandin I2 synthase)
- COL4A5 (collagen type IV alpha 5 chain)
- STMN2 (stathmin 2)
- LMOD1 (leiomodin 1)
- FGFR3 (fibroblast growth factor receptor 3)
- BTG2 (BTG anti-proliferation factor 2)
- SNAP25 (synaptosome associated protein 25)
- BTG1 (BTG anti-proliferation factor 1)
- ADA2 (adenosine deaminase 2)
- SIDT2 (SID1 transmembrane family member 2)
- ID3 (inhibitor of DNA binding 3)
- COL1A2 (collagen type I alpha 2 chain)
- RAB40B (RAB40B, member RAS oncogene family)
- PLCB4 (phospholipase C beta 4)
- MEIS1 (Meis homeobox 1)
- SPARC (secreted protein acidic and cysteine rich)
- ACKR3 (atypical chemokine receptor 3)
- IFI30 (IFI30 lysosomal thiol reductase)
- MFAP4 (microfibril associated protein 4)
- AOPEP (aminopeptidase O (putative))
- FLRT2 (fibronectin leucine rich transmembrane protein 2)
- RGS5 (regulator of G protein signaling 5)
- LBP (lipopolysaccharide binding protein)
- PDCD4 (programmed cell death 4)
- PLPP1 (phospholipid phosphatase 1)
- TPM1 (tropomyosin 1)
- LBH (LBH regulator of Wnt signaling pathway)
- HEG1 (heart development protein with EGF like domains 1)
- CTSD (cathepsin D)
- CST3 (cystatin C)
- PLEKHA5 (pleckstrin homology domain containing A5)
- FXYD3 (FXYD domain containing ion transport regulator 3)
- VWF (von Willebrand factor)
- ABHD4 (abhydrolase domain containing 4, N-acyl phospholipase B)
- ASS1 (argininosuccinate synthase 1)
- LGALS3BP (galectin 3 binding protein)
- CLU (clusterin)
- TUFT1 (tuftelin 1)
- E2F2 (E2F transcription factor 2)
- AKR1B10 (aldo-keto reductase family 1 member B10)
- COL5A1 (collagen type V alpha 1 chain)
- TSC22D3 (TSC22 domain family member 3)
- TFF3 (trefoil factor 3)
- ALDH3A2 (aldehyde dehydrogenase 3 family member A2)
- TNS1 (tensin 1)
- CYP1A1 (cytochrome P450 family 1 subfamily A member 1)
- DES (desmin)
- DEPTOR (DEP domain containing MTOR interacting protein)
- HSPB8 (heat shock protein family B (small) member 8)
- RBP1 (retinol binding protein 1)
- ADH1B (alcohol dehydrogenase 1B (class I), beta polypeptide)
- CFB (complement factor B)
- CLIC3 (CLIC family member 3)
- ACTA2 (actin alpha 2, smooth muscle)
- SCG5 (secretogranin V)
- SERPINB9 (serpin family B member 9)
- L1CAM (L1 cell adhesion molecule)
- COL1A1 (collagen type I alpha 1 chain)
- 1060P11.3
- COL18A1 (collagen type XVIII alpha 1 chain)
- FBLN1 (fibulin 1)
- LEFTY1 (left-right determination factor 1)
- LYN (LYN proto-oncogene, Src family tyrosine kinase)
- MPZL1 (myelin protein zero like 1)
- GCLC (glutamate-cysteine ligase catalytic subunit)
- TRIM16 (tripartite motif containing 16)
- DNAJC6 (DnaJ heat shock protein family (Hsp40) member C6)
- MEIS2 (Meis homeobox 2)
- HMOX1 (heme oxygenase 1)
- EPHX1 (epoxide hydrolase 1)
- CDKN1C (cyclin dependent kinase inhibitor 1C)
- ALDH1A1 (aldehyde dehydrogenase 1 family member A1)
- FHL1 (four and a half LIM domains 1)
- IGFBP3 (insulin like growth factor binding protein 3)
- TOX (thymocyte selection associated high mobility group box)
- GPNMB (glycoprotein nmb)
- LMCD1 (LIM and cysteine rich domains 1)
- CD24 (CD24 molecule)
- STAT3 (signal transducer and activator of transcription 3)
- GM2A (ganglioside GM2 activator)
- TMT1A (thiol methyltransferase 1A)
- EEF1A2 (eukaryotic translation elongation factor 1 alpha 2)
- FBN1 (fibrillin 1)
- KCNK3 (potassium two pore domain channel subfamily K member 3)
- CREG1 (cellular repressor of E1A stimulated genes 1)
- MYH10 (myosin heavy chain 10)
- DNAJB2 (DnaJ heat shock protein family (Hsp40) member B2)
- HSPB1 (heat shock protein family B (small) member 1)
- C1R (complement C1r)
- ALDH3A1 (aldehyde dehydrogenase 3 family member A1)
- C1S (complement C1s)
- ALDH2 (aldehyde dehydrogenase 2 family member)
- MATN2 (matrilin 2)
- TPM2 (tropomyosin 2)
- GSTM3 (glutathione S-transferase mu 3)
- ACTG2 (actin gamma 2, smooth muscle)
- NXN (nucleoredoxin)
- GADD45B (growth arrest and DNA damage inducible beta)
- NLRP2 (NLR family pyrin domain containing 2)

Decreased expression (45):
- STEAP1 (STEAP family member 1)
- SCD (stearoyl-CoA desaturase)
- MCL1 (MCL1 apoptosis regulator, BCL2 family member)
- HSPA8 (heat shock protein family A (Hsp70) member 8)
- TFPI2 (tissue factor pathway inhibitor 2)
- PPP1R14B (protein phosphatase 1 regulatory inhibitor subunit 14B)
- GK (glycerol kinase)
- IL1B (interleukin 1 beta)
- MMP1 (matrix metallopeptidase 1)
- TNFAIP6 (TNF alpha induced protein 6)
- BZW1 (basic leucine zipper and W2 domains 1)
- MMP9 (matrix metallopeptidase 9)
- MAP4K4 (mitogen-activated protein kinase kinase kinase kinase 4)
- STC1 (stanniocalcin 1)
- PHLDA1 (pleckstrin homology like domain family A member 1)
- DUSP6 (dual specificity phosphatase 6)
- TMEM158 (transmembrane protein 158)
- PTGS2 (prostaglandin-endoperoxide synthase 2)
- BCL2A1 (BCL2 related protein A1)
- ALOX5AP (arachidonate 5-lipoxygenase activating protein)
- HMGA2 (high mobility group AT-hook 2)
- ASPH (aspartate beta-hydroxylase)
- STX1A (syntaxin 1A)
- CSGALNACT1 (chondroitin sulfate N-acetylgalactosaminyltransferase 1)
- SLC39A8 (solute carrier family 39 member 8)
- SPRY2 (sprouty RTK signaling antagonist 2)
- EGR1 (early growth response 1)
- TNC (tenascin C)
- CCND1 (cyclin D1)
- CRABP2 (cellular retinoic acid binding protein 2)
- ETV1 (ETS variant transcription factor 1)
- ENO1 (enolase 1)
- CXCL5 (C-X-C motif chemokine ligand 5)
- IL13RA2 (interleukin 13 receptor subunit alpha 2)
- H4C3 (H4 clustered histone 3)
- MALL (mal, T cell differentiation protein like)
- PCDH9 (protocadherin 9)
- SPRY4 (sprouty RTK signaling antagonist 4)
- CEACAM6 (CEA cell adhesion molecule 6)
- SOX9 (SRY-box transcription factor 9)
- VEGFA (vascular endothelial growth factor A)
- CXCL8 (C-X-C motif chemokine ligand 8)
- ETV5 (ETS variant transcription factor 5)
- MAP7 (microtubule associated protein 7)
- CLEC2B (C-type lectin domain family 2 member B)
